# BRD-K68185022_Ursolic Acid_A549_6.0_h_70.07_um

Organism: Homo sapiens
Source: Harmonizome dataset LINCS L1000 CMAP Signatures of Differentially Expressed Genes for Small Molecules
Set type: small molecule perturbation
Association: gene-small molecule associations by differential expression of gene following small molecule perturbation
Measurement: gene expression by L1000 assay

Increased expression (144):
- HMOX1 (heme oxygenase 1)
- KLHL24 (kelch like family member 24)
- CEBPD (CCAAT enhancer binding protein delta)
- FOSB (FosB proto-oncogene, AP-1 transcription factor subunit)
- NUPR1 (nuclear protein 1, transcriptional regulator)
- ADM (adrenomedullin)
- HLA-C (major histocompatibility complex, class I, C)
- HBB (hemoglobin subunit beta)
- TES (testin LIM domain protein)
- PPP1R15A (protein phosphatase 1 regulatory subunit 15A)
- KLF4 (KLF transcription factor 4)
- RELB (RELB proto-oncogene, NF-kB subunit)
- SLC6A3 (solute carrier family 6 member 3)
- CRIP1 (cysteine rich protein 1)
- ANPEP (alanyl aminopeptidase, membrane)
- BHLHE40 (basic helix-loop-helix family member e40)
- TRIB1 (tribbles pseudokinase 1)
- LAMP3 (lysosome associated membrane protein 3)
- ZFP36 (ZFP36 zinc finger CCCH-type)
- SAT1 (spermidine/spermine N1-acetyltransferase 1)
- VCAN (versican)
- AQP1 (aquaporin 1 (Colton blood group))
- PNRC1 (proline rich nuclear receptor coactivator 1)
- GAB2 (GRB2 associated binding protein 2)
- EPAS1 (endothelial PAS domain protein 1)
- EPS8 (EGFR pathway substrate 8, signaling adaptor)
- SRRM2 (serine/arginine repetitive matrix 2)
- JUND (JunD proto-oncogene, AP-1 transcription factor subunit)
- C5AR1 (complement C5a receptor 1)
- IER3 (immediate early response 3)
- DUSP1 (dual specificity phosphatase 1)
- RCBTB2 (RCC1 and BTB domain containing protein 2)
- MT1E (metallothionein 1E)
- MT1F (metallothionein 1F)
- PELI1 (pellino E3 ubiquitin protein ligase 1)
- APBB2 (amyloid beta precursor protein binding family B member 2)
- SPARC (secreted protein acidic and cysteine rich)
- SOD2 (superoxide dismutase 2)
- CXCL2 (C-X-C motif chemokine ligand 2)
- EFNA1 (ephrin A1)
- HLA-B (major histocompatibility complex, class I, B)
- GADD45B (growth arrest and DNA damage inducible beta)
- TMEM176A (transmembrane protein 176A)
- MAGEA6 (MAGE family member A6)
- DNAJB9 (DnaJ heat shock protein family (Hsp40) member B9)
- VEGFA (vascular endothelial growth factor A)
- NAV2 (neuron navigator 2)
- PPARG (peroxisome proliferator activated receptor gamma)
- DRAM1 (DNA damage regulated autophagy modulator 1)
- HBP1 (HMG-box transcription factor 1)
- MT1X (metallothionein 1X)
- PLAUR (plasminogen activator, urokinase receptor)
- FOXJ3 (forkhead box J3)
- RIPK2 (receptor interacting serine/threonine kinase 2)
- EGFR (epidermal growth factor receptor)
- NFIL3 (nuclear factor, interleukin 3 regulated)
- NFKBIA (NFKB inhibitor alpha)
- FOSL1 (FOS like 1, AP-1 transcription factor subunit)
- ASNS (asparagine synthetase (glutamine-hydrolyzing))
- JUN (Jun proto-oncogene, AP-1 transcription factor subunit)
- MAGEA3 (MAGE family member A3)
- FNDC3A (fibronectin type III domain containing 3A)
- CD36 (CD36 molecule (CD36 blood group))
- OSBPL1A (oxysterol binding protein like 1A)
- TNFAIP3 (TNF alpha induced protein 3)
- SLC25A36 (solute carrier family 25 member 36)
- SOCS2 (suppressor of cytokine signaling 2)
- SERPINA1 (serpin family A member 1)
- MTUS1 (microtubule associated scaffold protein 1)
- SRGN (serglycin)
- RHOB (ras homolog family member B)
- SFRP1 (secreted frizzled related protein 1)
- CXCL8 (C-X-C motif chemokine ligand 8)
- LRRC17 (leucine rich repeat containing 17)
- PTGS2 (prostaglandin-endoperoxide synthase 2)
- CCN2 (cellular communication network factor 2)
- MAFF (MAF bZIP transcription factor F)
- CREB3L2 (cAMP responsive element binding protein 3 like 2)
- DUSP5 (dual specificity phosphatase 5)
- TPPP3 (tubulin polymerization promoting protein family member 3)
- SPTLC2 (serine palmitoyltransferase long chain base subunit 2)
- KLF5 (KLF transcription factor 5)
- MT1G (metallothionein 1G)
- ATF3 (activating transcription factor 3)
- TSC22D3 (TSC22 domain family member 3)
- SPARCL1 (SPARC like 1)
- CD93 (CD93 molecule)
- ARHGEF2 (Rho/Rac guanine nucleotide exchange factor 2)
- CD55 (CD55 molecule (Cromer blood group))
- FBN1 (fibrillin 1)
- MARCKS (myristoylated alanine rich protein kinase C substrate)
- NPC1 (NPC intracellular cholesterol transporter 1)
- IGF1R (insulin like growth factor 1 receptor)
- CCN1 (cellular communication network factor 1)
- SOX4 (SRY-box transcription factor 4)
- IL6ST (interleukin 6 cytokine family signal transducer)
- GFPT1 (glutamine--fructose-6-phosphate transaminase 1)
- CEBPG (CCAAT enhancer binding protein gamma)
- ETS1 (ETS proto-oncogene 1, transcription factor)
- PCK1 (phosphoenolpyruvate carboxykinase 1)
- PECAM1 (platelet and endothelial cell adhesion molecule 1)
- KLF6 (KLF transcription factor 6)
- AKT3 (AKT serine/threonine kinase 3)
- TSC22D1 (TSC22 domain family member 1)
- PDGFRL (platelet derived growth factor receptor like)
- FABP7 (fatty acid binding protein 7)
- KRT18 (keratin 18)
- H1-2 (H1.2 linker histone, cluster member)
- MCL1 (MCL1 apoptosis regulator, BCL2 family member)
- AZGP1 (alpha-2-glycoprotein 1, zinc-binding)
- CCL20 (C-C motif chemokine ligand 20)
- CXCL1 (C-X-C motif chemokine ligand 1)
- PCK2 (phosphoenolpyruvate carboxykinase 2, mitochondrial)
- DUSP6 (dual specificity phosphatase 6)
- RRAD (RRAD, Ras related glycolysis inhibitor and calcium channel regulator)
- HERPUD1 (homocysteine inducible ER protein with ubiquitin like domain 1)
- ISG20 (interferon stimulated exonuclease gene 20)
- PLIN2 (perilipin 2)
- MBNL2 (muscleblind like splicing regulator 2)
- CXCL3 (C-X-C motif chemokine ligand 3)
- 1060P11.3
- HOXB6 (homeobox B6)
- RGCC (regulator of cell cycle)
- ASS1 (argininosuccinate synthase 1)
- IL6 (interleukin 6)
- DEPP1 (DEPP autophagy regulator 1)
- SLC16A3 (solute carrier family 16 member 3)
- IGFBP7 (insulin like growth factor binding protein 7)
- SGK1 (serum/glucocorticoid regulated kinase 1)
- NIBAN1 (niban apoptosis regulator 1)
- MGP (matrix Gla protein)
- TMEM176B (transmembrane protein 176B)
- NFKBIB (NFKB inhibitor beta)
- RGS5 (regulator of G protein signaling 5)
- JUNB (JunB proto-oncogene, AP-1 transcription factor subunit)
- CARS1 (cysteinyl-tRNA synthetase 1)
- INHBA (inhibin subunit beta A)
- SERPINE1 (serpin family E member 1)
- TRIB3 (tribbles pseudokinase 3)
- KRT7 (keratin 7)
- DDIT4 (DNA damage inducible transcript 4)
- FNDC3B (fibronectin type III domain containing 3B)
- XBP1 (X-box binding protein 1)
- MYC (MYC proto-oncogene, bHLH transcription factor)

Decreased expression (42):
ADO, B3GNT1, CBR4, CD24, CLTB, CROT, CRYBG1, CYP3A5, ENC1, EXOSC4, FAM234B, GALNT10, GOLGA8A, GZMK, HES1, HOMER1, HPGD, HSPB8, ID2, IRX5, JPT1, KHDC4, KRT13, MAT2A, MLLT11,
MXRA7, NQO1, PCCB, PFKM, PIP4K2B, PNISR, PPP1R3C, PRKCB, RHOBTB3, SDC1, SLC1A1, SRSF2, TARDBP, TRIM14, TSPAN13, UBE2G2, VAMP1
